Organism: Homo sapiens
Source: DSigDB
Evidence: expression signature from Connectivity Map microarrays

Up in MCF7 cells (2):
CYP1A1 CYP1B1

Down in PC3 cells (14):
ARHGDIA BCL2L1 CALR HMGA1 MAZ MMP16 PRB4 PXN SAMD9 SLC11A1 TFAP2A TLN1 YWHAE ZNF440

Up in PC3 cells (2):
- CCDC68 (coiled-coil domain containing 68)
- EEF1D (eukaryotic translation elongation factor 1 delta)

Compound: corynanthine
